Gene list: CPC013 SKB 24H-BRD-K97764662-10.0
Species: Homo sapiens
Database: Enrichr library LINCS L1000 Chem Pert
Set type: genes differentially expressed after treatment with a drug or compound
Resource: https://clue.io/

Up-regulated or higher (44):
FIS1 SYNGR3 GRID2 SNHG20 TUBB6 CBLL1 CPA4 VCAM1 LST1 PRKAG2 ESR1 BAX PTK2B ADRA2A AQP5 ASGR1 CROCC HEMK1 KCNJ12 ADRA2B EP400 AMACR CBFA2T2 CENPN CYB5B
NOTCH1 BABAM2 LOXL1 CLPX RRP8 FBL KCNQ1 MVB12B TRIM13 SNCA CCR3 NUBP2 TACC2 AKAP13 ANXA11 CD40 AAK1 BTD ADH5

Down-regulated or lower (28):
- ACSBG1 (acyl-CoA synthetase bubblegum family member 1)
- AKR1B1 (aldo-keto reductase family 1 member B)
- ATOSB (atos homolog B)
- BCLAF1 (BCL2 associated transcription factor 1)
- BNIP3 (BCL2 interacting protein 3)
- CCZ1 (CCZ1 vacuolar protein trafficking and biogenesis associated)
- CDKN2D (cyclin dependent kinase inhibitor 2D)
- COPZ1 (coat protein complex I subunit zeta 1)
- EML3 (EMAP like 3)
- FERMT2 (FERM domain containing kindlin 2)
- FRMPD4 (FERM and PDZ domain containing 4)
- GFAP (glial fibrillary acidic protein)
- IDS (iduronate 2-sulfatase)
- ITSN1 (intersectin 1)
- KIF18B (kinesin family member 18B)
- NOX1 (NADPH oxidase 1)
- NPHS1 (NPHS1 adhesion molecule, nephrin)
- NPHS2 (NPHS2 stomatin family member, podocin)
- NR3C1 (nuclear receptor subfamily 3 group C member 1)
- NUP133 (nucleoporin 133)
- PCLAF (PCNA clamp associated factor)
- PLEKHH3 (pleckstrin homology, MyTH4 and FERM domain containing H3)
- PUS7L (pseudouridine synthase 7 like)
- SHTN1 (shootin 1)
- SMYD3 (SET and MYND domain containing 3)
- SYNRG (synergin gamma)
- TESK1 (testis associated actin remodelling kinase 1)
- TMEM106C (transmembrane protein 106C)
